# GSE201454_0_v_2_ftcd_mouse

Organism: Mus musculus (genes given as human orthologs)
Source: Harmonizome dataset RummaGEO Gene Perturbation Signatures
Set type: gene perturbation
Association: gene-gene perturbation associations by differential expression of genes across RNA-seq samples from NCBI GEO
Measurement: gene expression by RNA-seq

lko liver specific ftcd knockout untreated 12 month old tissues time vs den12lko liver specific ftcd knockout den12 tumorous tissues den time month 12 (RummaGEO, )

Increased expression (98):
- SPI1 (Spi-1 proto-oncogene)
- MEOX1 (mesenchyme homeobox 1)
- ADGRE1 (adhesion G protein-coupled receptor E1)
- TICAM2 (TIR domain containing adaptor molecule 2)
- TCF15 (transcription factor 15)
- ESPL1 (extra spindle pole bodies like 1, separase)
- TCF24 (transcription factor 24)
- ADAM19 (ADAM metallopeptidase domain 19)
- NQO1 (NAD(P)H quinone dehydrogenase 1)
- FCER1G (Fc epsilon receptor Ig)
- CYTH4 (cytohesin 4)
- NIPAL1 (NIPA like domain containing 1)
- FANCI (FA complementation group I)
- SYBU (syntabulin)
- CAPG (capping actin protein, gelsolin like)
- CDCA7L (cell division cycle associated 7 like)
- ULBP1 (UL16 binding protein 1)
- HCK (HCK proto-oncogene, Src family tyrosine kinase)
- C1QB (complement C1q B chain)
- PPP1R42 (protein phosphatase 1 regulatory subunit 42)
- IL10RB (interleukin 10 receptor subunit beta)
- TTK (TTK protein kinase)
- NCAPG (non-SMC condensin I complex subunit G)
- ABCC4 (ATP binding cassette subfamily C member 4 (PEL blood group))
- CCNB2 (cyclin B2)
- TEDC1 (tubulin epsilon and delta complex 1)
- PIANP (PILR alpha associated neural protein)
- SLAMF8 (SLAM family member 8)
- RAD51B (RAD51 paralog B)
- RUNX1 (RUNX family transcription factor 1)
- INSYN1 (inhibitory synaptic factor 1)
- TOP2A (DNA topoisomerase II alpha)
- CD44 (CD44 molecule (IN blood group))
- ASPM (assembly factor for spindle microtubules)
- TYROBP (transmembrane immune signaling adaptor TYROBP)
- LEPR (leptin receptor)
- CORO1A (coronin 1A)
- SULT2B1 (sulfotransferase family 2B member 1)
- PROM1 (prominin 1)
- PPP1R9B (protein phosphatase 1 regulatory subunit 9B)
- SGO2 (shugoshin 2)
- USP43 (ubiquitin specific peptidase 43)
- CYBB (cytochrome b-245 beta chain)
- AKNA (AT-hook transcription factor)
- ADCY1 (adenylate cyclase 1)
- SLC1A4 (solute carrier family 1 member 4)
- MMP8 (matrix metallopeptidase 8)
- MARCKS (myristoylated alanine rich protein kinase C substrate)
- SDC3 (syndecan 3)
- TNFRSF12A (TNF receptor superfamily member 12A)
- MYADM (myeloid associated differentiation marker)
- CISH (cytokine inducible SH2 containing protein)
- ADRB2 (adrenoceptor beta 2)
- TMEM86A (transmembrane protein 86A)
- LPL (lipoprotein lipase)
- DIAPH3 (diaphanous related formin 3)
- CENPE (centromere protein E)
- SACK1D (scaffolding CK1 anchoring protein D)
- CCDC120 (coiled-coil domain containing 120)
- CLN6 (CLN6 transmembrane ER protein)
- NOXA1 (NADPH oxidase activator 1)
- GLTP (glycolipid transfer protein)
- NT5E (5'-nucleotidase ecto)
- HSD3B1 (hydroxy-delta-5-steroid dehydrogenase, 3 beta- and steroid delta-isomerase 1)
- MIS18BP1 (MIS18 binding protein 1)
- KIF20B (kinesin family member 20B)
- TNFRSF18 (TNF receptor superfamily member 18)
- TNFRSF9 (TNF receptor superfamily member 9)
- GPR35 (G protein-coupled receptor 35)
- CKAP2 (cytoskeleton associated protein 2)
- SLC39A4 (solute carrier family 39 member 4)
- CCND1 (cyclin D1)
- ARHGEF2 (Rho/Rac guanine nucleotide exchange factor 2)
- PLXNA3 (plexin A3)
- NDC80 (NDC80 kinetochore complex component)
- KIF4A (kinesin family member 4A)
- NUPR1 (nuclear protein 1, transcriptional regulator)
- ACSS1 (acyl-CoA synthetase short chain family member 1)
- RAC2 (Rac family small GTPase 2)
- ADGRE5 (adhesion G protein-coupled receptor E5)
- CYP17A1 (cytochrome P450 family 17 subfamily A member 1)
- LY6D (lymphocyte antigen 6 family member D)
- KNL1 (kinetochore scaffold 1)
- COX6A2 (cytochrome c oxidase subunit 6A2)
- ECT2 (epithelial cell transforming 2)
- CCNB1 (cyclin B1)
- LRATD2 (LRAT domain containing 2)
- SIRPA (signal regulatory protein alpha)
- TPX2 (TPX2 microtubule nucleation factor)
- BLNK (B cell linker)
- EMP2 (epithelial membrane protein 2)
- TUBB (tubulin beta class I)
- UBE2C (ubiquitin conjugating enzyme E2 C)
- PDGFB (platelet derived growth factor subunit B)
- RIMS4 (regulating synaptic membrane exocytosis 4)
- SKA1 (spindle and kinetochore associated complex subunit 1)
- ABHD2 (abhydrolase domain containing 2, acylglycerol lipase)
- CDKN2C (cyclin dependent kinase inhibitor 2C)

Decreased expression (56):
ALDH1L1, KYNU, TTC39C, LMOD2, GNAI1, HCRTR2, ASL, CYP8B1, SUN3, CADM4, CAPN8, CYP2F1, UPP2, SLC27A5, SPTLC3, ADTRP, DPY19L3, BDH2, NUDT7, CYP7B1, CDH19, DCT, ETNPPL, NALF2, LDHD,
PCCB, ACP3, GNMT, SLC46A3, SDS, ELOVL3, MOXD1, CHPT1, ACADSB, SARDH, CES3, HAL, FTCD, ALAS2, CYP2U1, SLC22A7, RARRES1, GRID1, CNMD, ACSL6, GCDH, SUSD4, GNA14, XIRP1, HES6,
LMTK1, MPV17L, C11orf91, LRTM1, TEDC2, MCM10

Study: GSE201454
Link: https://rummageo.com/term-search?q=GSE201454
